Organism: Homo sapiens
Source: Harmonizome dataset Tahoe Therapeutics Tahoe 100M Perturbation Atlas
Set type: drug perturbation
Association: gene-drug perturbation associations by differential expression of gene following drug perturbation
Measurement: gene expression by RNA-seq

Increased expression (100):
- LRCH1 (leucine rich repeats and calponin homology domain containing 1)
- LMO7 (LIM domain 7)
- B2M (beta-2-microglobulin)
- LCN2 (lipocalin 2)
- RUNX1 (RUNX family transcription factor 1)
- NFAT5 (nuclear factor of activated T cells 5)
- B4GALT5 (beta-1,4-galactosyltransferase 5)
- PTBP3 (polypyrimidine tract binding protein 3)
- C6orf132 (chromosome 6 open reading frame 132)
- SMAD3 (SMAD family member 3)
- DNAJC15 (DnaJ heat shock protein family (Hsp40) member C15)
- RNF43 (ring finger protein 43)
- SNTB1 (syntrophin beta 1)
- YAP1 (Yes1 associated transcriptional regulator)
- GCLC (glutamate-cysteine ligase catalytic subunit)
- SLC12A2 (solute carrier family 12 member 2)
- LUC7L3 (LUC7 like 3 pre-mRNA splicing factor)
- NRIP1 (nuclear receptor interacting protein 1)
- ELF3 (E74 like ETS transcription factor 3)
- SPTBN1 (spectrin beta, non-erythrocytic 1)
- MYO1E (myosin IE)
- ITGA6 (integrin subunit alpha 6)
- LIMA1 (LIM domain and actin binding 1)
- MEIS2 (Meis homeobox 2)
- MAN1A1 (mannosidase alpha class 1A member 1)
- ASPH (aspartate beta-hydroxylase)
- CPEB4 (cytoplasmic polyadenylation element binding protein 4)
- MT2A (metallothionein 2A)
- SERPINB1 (serpin family B member 1)
- IFNGR1 (interferon gamma receptor 1)
- GPRC5A (G protein-coupled receptor class C group 5 member A)
- AKAP13 (A-kinase anchoring protein 13)
- RBM47 (RNA binding motif protein 47)
- PRSS3 (serine protease 3)
- ITGA2 (integrin subunit alpha 2)
- ARGLU1 (arginine and glutamate rich 1)
- DST (dystonin)
- ADAM10 (ADAM metallopeptidase domain 10)
- TOX3 (TOX high mobility group box family member 3)
- ETV6 (ETS variant transcription factor 6)
- TNFRSF21 (TNF receptor superfamily member 21)
- SPRED1 (sprouty related EVH1 domain containing 1)
- CATSPERB (catsper channel auxiliary subunit beta)
- SIPA1L2 (signal induced proliferation associated 1 like 2)
- LPP (LIM domain containing preferred translocation partner in lipoma)
- EXT1 (exostosin glycosyltransferase 1)
- TCF7L2 (transcription factor 7 like 2)
- FOXP1 (forkhead box P1)
- TXNRD1 (thioredoxin reductase 1)
- SLK (STE20 like kinase)
- ATP10B (ATPase phospholipid transporting 10B (putative))
- TMC5 (transmembrane channel like 5)
- TMTC2 (transmembrane O-mannosyltransferase targeting cadherins 2)
- BCL2L1 (BCL2 like 1)
- PTK2 (protein tyrosine kinase 2)
- PKM (pyruvate kinase M1/2)
- CTNNB1 (catenin beta 1)
- MACC1 (MET transcriptional regulator MACC1)
- WWOX (WW domain containing oxidoreductase)
- NCKAP5 (NCK associated protein 5)
- MSI2 (musashi RNA binding protein 2)
- PHLDA1 (pleckstrin homology like domain family A member 1)
- TBL1XR1 (TBL1X/Y related 1)
- ABCA1 (ATP binding cassette subfamily A member 1)
- ABHD2 (abhydrolase domain containing 2, acylglycerol lipase)
- EHBP1 (EH domain binding protein 1)
- DUSP16 (dual specificity phosphatase 16)
- GPCPD1 (glycerophosphocholine phosphodiesterase 1)
- KMT2E (lysine methyltransferase 2E (inactive))
- ERBIN (erbb2 interacting protein)
- MACF1 (microtubule actin crosslinking factor 1)
- MED13 (mediator complex subunit 13)
- RPS6 (ribosomal protein S6)
- DDX17 (DEAD-box helicase 17)
- FAT1 (FAT atypical cadherin 1)
- EFNB2 (ephrin B2)
- SORBS1 (sorbin and SH3 domain containing 1)
- BICRAL (BICRA like chromatin remodeling complex associated protein)
- MAP3K5 (mitogen-activated protein kinase kinase kinase 5)
- SPATS2L (spermatogenesis associated serine rich 2 like)
- MAP3K1 (mitogen-activated protein kinase kinase kinase 1)
- DIP2B (DIP2 acetate--CoA ligase B (putative))
- ARHGEF12 (Rho guanine nucleotide exchange factor 12)
- PRRC2C (proline rich coiled-coil 2C)
- PLCB1 (phospholipase C beta 1)
- IGF2BP2 (insulin like growth factor 2 mRNA binding protein 2)
- PTGR1 (prostaglandin reductase 1)
- TC2N (tandem C2 domains, nuclear)
- FNDC3B (fibronectin type III domain containing 3B)
- STK24 (serine/threonine kinase 24)
- PDZD8 (PDZ domain containing 8)
- ARHGAP26 (Rho GTPase activating protein 26)
- APLP2 (amyloid beta precursor like protein 2)
- ALCAM (activated leukocyte cell adhesion molecule)
- DIAPH1 (diaphanous related formin 1)
- SLTM (SAFB like transcription modulator)
- LMTK2 (lemur tail kinase 2)
- AOPEP (aminopeptidase O (putative))
- UBE2H (ubiquitin conjugating enzyme E2 H)
- ACSL5 (acyl-CoA synthetase long chain family member 5)

Decreased expression (100):
HSPA5, LYZ, INTS6, EZR, TPT1, EGR1, SQSTM1, PHF3, MBNL2, STAT1, GOLGB1, NPSR1, P4HB, CANX, PLSCR2, RAB7A, GFPT1, RSAD2, IRF1, FOS, MORF4L2, SEC31A, NDRG1, SP100, HDLBP,
UBC, SDC4, PLA2G2A, PTMA, HLA-E, ATP1B1, POU2F2, JUN, ANXA2, H1-0, UGDH, TM9SF2, ERN1, CHST11, SDCBP2, DNAJC3, HM13, RAB1A, SPDYA, MUC20, TFRC, TM4SF1, IFIT3, BLZF1, SCD,
ERRFI1, TUFT1, TM4SF19, COPB2, ARL6IP1, ZCCHC7, DIS3, PCK1, ZSWIM6, RAB11FIP1, MCL1, FTH1, LCORL, ADIPOR2, DSCAML1, ARF1, NKD1, ARF4, FBXO39, MAML2, RABGEF1, IGF1R, MCTP1, STX5, HSPA9,
ZKSCAN1, IGFBP3, LOC112694756, ZC3HAV1, GOLGA4, ITPKC, FDPS, PIBF1, AP3B1, RIGI, OASL, GRIN2B, FUS, RRBP1, ANXA1, IFRD1, CALU, DDX60, CDHR2, GOSR2, HSPH1, HMGCS1, ARIH1, RORA, XAF1

Gene list: Lenalidomide (hemihydrate)_COLO 205
Lenalidomide (hemihydrate) perturbation in COLO 205 cell line (Tahoe Therapeutics)
